BRD-K99311057_-666_A375_6.0_h_10.0_um
Homo sapiens, Harmonizome dataset LINCS L1000 CMAP Signatures of Differentially Expressed Genes for Small Molecules

Set type: small molecule perturbation
Association: gene-small molecule associations by differential expression of gene following small molecule perturbation
Measurement: gene expression by L1000 assay

Increased expression (3):
CHIC2, HMOX1, NQO1

Decreased expression (1):
CCND1
